# CPC008 A549 6H-BRD-K10846167-10.0

Organism: Homo sapiens
Source: Enrichr library LINCS L1000 Chem Pert
Set type: genes differentially expressed after treatment with a drug or compound
Resource: https://clue.io/

Up-regulated or higher (111):
- BCKDHB (branched chain keto acid dehydrogenase E1 subunit beta)
- IFT81 (intraflagellar transport 81)
- EID1 (EP300 interacting inhibitor of differentiation 1)
- LAMB4 (laminin subunit beta 4)
- ADAMTS7 (ADAM metallopeptidase with thrombospondin type 1 motif 7)
- CD164 (CD164 molecule)
- C2orf68 (chromosome 2 open reading frame 68)
- RIPOR1 (RHO family interacting cell polarization regulator 1)
- INPP5B (inositol polyphosphate-5-phosphatase B)
- XBP1 (X-box binding protein 1)
- HTR5A (5-hydroxytryptamine receptor 5A)
- IGFALS (insulin like growth factor binding protein acid labile subunit)
- ASS1 (argininosuccinate synthase 1)
- IFNW1 (interferon omega 1)
- ATP6V0A1 (ATPase H+ transporting V0 subunit a1)
- CARMIL1 (capping protein regulator and myosin 1 linker 1)
- DPT (dermatopontin)
- OPRM1 (opioid receptor mu 1)
- ITPR1 (inositol 1,4,5-trisphosphate receptor type 1)
- NUDT7 (nudix hydrolase 7)
- IDS (iduronate 2-sulfatase)
- PDIA5 (protein disulfide isomerase family A member 5)
- NFIB (nuclear factor I B)
- IER3IP1 (immediate early response 3 interacting protein 1)
- C6orf120 (chromosome 6 open reading frame 120)
- RREB1 (ras responsive element binding protein 1)
- DNAJC22 (DnaJ heat shock protein family (Hsp40) member C22)
- CDV3 (CDV3 homolog)
- PLXNB2 (plexin B2)
- ADCY9 (adenylate cyclase 9)
- AGPAT5 (1-acylglycerol-3-phosphate O-acyltransferase 5)
- NTRK2 (neurotrophic receptor tyrosine kinase 2)
- ALG8 (ALG8 alpha-1,3-glucosyltransferase)
- TG (thyroglobulin)
- PHC1 (polyhomeotic homolog 1)
- MSX1 (msh homeobox 1)
- TMT1A (thiol methyltransferase 1A)
- KRT31 (keratin 31)
- TGM2 (transglutaminase 2)
- KNG1 (kininogen 1)
- HIC2 (HIC ZBTB transcriptional repressor 2)
- CSNK1A1 (casein kinase 1 alpha 1)
- TAPBPL (TAP binding protein like)
- ANGEL2 (angel homolog 2)
- AHCYL2 (adenosylhomocysteinase like 2)
- TFDP2 (transcription factor Dp-2)
- SNRPD3 (small nuclear ribonucleoprotein D3 polypeptide)
- ID4 (inhibitor of DNA binding 4)
- NR3C2 (nuclear receptor subfamily 3 group C member 2)
- OR10J1 (olfactory receptor family 10 subfamily J member 1)
- CLCN4 (Cl-/H+ antiporter 4)
- YIPF1 (Yip1 domain family member 1)
- ULK2 (unc-51 like autophagy activating kinase 2)
- ASCL1 (achaete-scute family bHLH transcription factor 1)
- HNF4A (hepatocyte nuclear factor 4 alpha)
- OPRPN (opiorphin prepropeptide)
- ATXN10 (ataxin 10)
- COL4A3 (collagen type IV alpha 3 chain)
- NR4A3 (nuclear receptor subfamily 4 group A member 3)
- COPZ1 (coat protein complex I subunit zeta 1)
- BBS4 (Bardet-Biedl syndrome 4)
- ZBTB24 (zinc finger and BTB domain containing 24)
- PRDM4 (PR/SET domain 4)
- ATOSB (atos homolog B)
- ADAM17 (ADAM metallopeptidase domain 17)
- ADRA1A (adrenoceptor alpha 1A)
- SLC26A1 (solute carrier family 26 member 1)
- APOE (apolipoprotein E)
- AKT3 (AKT serine/threonine kinase 3)
- MTMR8 (myotubularin related protein 8)
- SMYD3 (SET and MYND domain containing 3)
- SNHG32 (small nucleolar RNA host gene 32)
- IQGAP1 (IQ motif containing GTPase activating protein 1)
- LHCGR (luteinizing hormone/choriogonadotropin receptor)
- PTMA (prothymosin alpha)
- HMBS (hydroxymethylbilane synthase)
- ITGB4 (integrin subunit beta 4)
- RASA1 (RAS p21 protein activator 1)
- ITSN1 (intersectin 1)
- FGFR3 (fibroblast growth factor receptor 3)
- NR0B2 (nuclear receptor subfamily 0 group B member 2)
- ERG (ETS transcription factor ERG)
- ARHGAP11A (Rho GTPase activating protein 11A)
- TMEM161A (transmembrane protein 161A)
- PTPN21 (protein tyrosine phosphatase non-receptor type 21)
- ITGA4 (integrin subunit alpha 4)
- IGF2R (insulin like growth factor 2 receptor)
- CLOCK (clock circadian regulator)
- DOCK2 (dedicator of cytokinesis 2)
- CPSF7 (cleavage and polyadenylation specific factor 7)
- TM4SF1 (transmembrane 4 L six family member 1)
- COL9A3 (collagen type IX alpha 3 chain)
- SLC39A4 (solute carrier family 39 member 4)
- AFF1 (ALF transcription elongation factor 1)
- G6PC2 (glucose-6-phosphatase catalytic subunit 2)
- SHTN1 (shootin 1)
- ANKRD34C (ankyrin repeat domain 34C)
- DUSP7 (dual specificity phosphatase 7)
- IFI44L (interferon induced protein 44 like)
- TIPARP (TCDD inducible poly(ADP-ribose) polymerase)
- KCNQ2 (potassium voltage-gated channel subfamily Q member 2)
- KDM4C (lysine demethylase 4C)
- CDH6 (cadherin 6)
- DTX2 (deltex E3 ubiquitin ligase 2)
- IL16 (interleukin 16)
- KCNK15 (potassium two pore domain channel subfamily K member 15)
- NR3C1 (nuclear receptor subfamily 3 group C member 1)
- NPHP4 (nephrocystin 4)
- CIB2 (calcium and integrin binding family member 2)
- TIMM44 (translocase of inner mitochondrial membrane 44)
- AURKA (aurora kinase A)

Down-regulated or lower (125):
DNAL4 CRHR2 FAM120A ANO1 PSMD2 DMAC2L CLPTM1 AOC4P CALU CRHR1 ALX3 ARHGAP25 PHGDH ACTB WASHC5 DNM1 HDGFL3 CLN8 GADD45A URI1 HEG1 CDKN1C CUL9 ATXN7L1 JMJD6
FLAD1 IGFBP1 AKAP13 PCGF2 SFN ICAM3 JADE2 BSPRY C3 ISOC1 CROCC GHITM DLEC1 DAXX PAN2 EIF4E2 DNALI1 USP14 ECD CTRL PTK2B HROB DAP RAC2 HSF1
HTATSF1 PUM2 COL6A1 CHD3 FFAR3 FKBP4 PSPH CASP3 SPEN ANKRD10 CYP27B1 DSG2 ABCF1 CTTN ZNF586 LYRM1 KHDC4 ACTN2 EGFR ASMTL-AS1 EML3 AMDHD2 DPP6 ANGPTL2 ABCC3
ELK4 CD59 EVL SQOR ADCY10 APLP2 CEP135 HAND2 CCN2 LIPA NPC1 KLHL21 FAM149B1 PCM1 BHLHE40 DNAJA3 CHRNG RALA SKIC2 FLOT1 FTCD DEPDC5 NOSIP TMCO1 EDA
CSN3 LPGAT1 SH3BP5 SLC19A4P STAT3 SORBS3 EED LSM14A NNT ELAC1 KIF14 CCNT2 HEMK1 AMACR HAS1 HFE FDFT1 ANO2 ITPR1 AQP4 HS3ST1 HNRNPH2 BTG3 SESN1 CREBBP
